Set: Convergence Cockayne Rrna Nucleolin GSE122736 1
Species: Homo sapiens
Database: Enrichr library RNAseq Automatic GEO Signatures Human
Study: GSE122736
Set type: genes differentially expressed between conditions of a GEO RNA-seq study

Up-regulated or higher (250):
ABHD17C, ABHD4, ACAP2, ADAM19, ADH5, AEN, AKAP12, AKAP13, ALDH2, ANKRD12, ANKRD2, ANKRD50, ANXA5, AP3S2, ARFIP1, ARHGAP10, ARHGEF12, ARPC5L, ARPIN, ARPIN-AP3S2, ATG16L1, ATP6V1G1, AZIN1, BCAT1, BCCIP,
BEX3, BTBD1, C15orf40, C4orf46, CACUL1, CBX1, CCDC102B, CCNA2, CD248, CDK5RAP2, CHEK1, CHN1, CHSY1, CKLF, CLTCL1, CMTM4, COCH, CPA4, CRAT, CRISPLD2, CRTC3, CTXN1, DCBLD1, DCHS1, DGKD,
DHX15, DSE, DSEL, DYSF, EDRF1, EFL1, EFNB2, EI24, ENG, ENTPD7, EPHB2, ERCC6, ETFDH, ETS1, EXOSC9, FAM169A, FBXW2, FBXW7, FNIP2, FOXRED1, FYRD1, FZD6, GAPVD1, GATA3, GATB,
GFOD3P, GLIPR1, GLRB, GOLGA2P10, GOLGA2P7, GOLGA6L9, GPRASP1, GSKIP, GUF1, H2AZ1, HDHD3, HOMER2, HOXD13, HSPA12A, ICAM5, IFFO2, IFT172, IL31RA, INHBA, INIP, JAM3, KCNMA1, KIF21B, KLF10, KLHL25,
LPIN2, LRBA, MAP9, MAPKAP1, MARCHF1, MESD, METTL14, METTL4, MEX3B, MMP2, MND1, MOB1B, MRPL46, MRPS11, MTCL1, MYL12A, MYL12B, N4BP2, NDC80, NDUFA8, NDUFAB1, NDUFV2, NEK6, NETO2, NHSL2,
NLRP1, NME4, NPR2, NREP, NRGN, NRIP3, NRP2, NUAK1, OCIAD1, OSBPL6, OSTC, PAGE5, PBX3, PCLO, PCP4L1, PDE8A, PDGFB, PDGFC, PDLIM5, PFKFB2, PHF19, PKD2, PKNOX2, PLCB4, PLRG1,
POLE3, PPID, PPP1R2, PPP2R2B, PPP4R1, PPP6C, PRDM8, PRPF4, PSMD5, PTBP3, RAB12, RAB14, RABGAP1, RAD50, RALBP1, RAMAC, RAPGEF2, RC3H2, RFC1, RGS10, RGS3, RHOJ, ROBO3, RP11-382A20.3, RP11-384K6.6,
RPS17, RPS3A, RPUSD4, SCAND2P, SEC11A, SEC24D, SEC61B, SEMA3C, SH3D19, SIRAL1, SLC30A9, SLC31A1, SLC46A1, SLC8A1, SMARCAD1, SMCHD1, SNX19, SPA17, SPECC1, SPIN1, SRPRA, SSBP3, ST3GAL4, STARD5, STT3A,
STXBP1, STXBP2, SYTL2, TBCEL, TENM2, TGFB2, TGFBI, TIMP2, TLE4, TLNRD1, TMED3, TMEM131L, TMEM154, TMEM184C, TMEM218, TMEM245, TNC, TNS1, TRIM13, TRIM2, TSPAN15, TSPAN5, TUBA3C, TUBB3, TWSG1,
TYMS, UCHL1, UROS, USP14, USP40, UTP14C, VAMP5, VPS26B, VPS37B, WDR11, WDR73, WHAMM, XXYLT1, YES1, ZBTB10, ZBTB44, ZDHHC6, ZFAND6, ZFHX4, ZMYND11, ZNF202, ZNF512, ZNF592, ZNF618, ZSCAN2

Down-regulated or lower (250):
AC012501.3, ACAD9, ACTL6A, ACTR10, ADAM33, ADCY3, ADGRD1, ADGRE5, ADGRL2, ALX1, AMPH, ANKRD20A9P, ANPEP, AOX1, AP5M1, ARF6, ATP10A, ATP11B, B4GALT6, BAGE2, BICC1, BMP4, C1orf21, CADM2, CAMK4,
CAPG, CAVIN3, CCDC144NL, CCDC91, CDH11, CDKN2D, CDKN3, CDYL2, CELF2, CH507-9B2.3, CLEC2B, CNIH1, COL6A6, CPPED1, CSF1, CSMD2, CST3, CTSZ, CYP51A1, DAG1, DCN, DDHD1, DIPK2A, DLGAP5, DNAH14,
DOCK6, DPYSL3, EBP, ECE1, ECT2, EFNA5, ELAVL2, ELOVL7, EN1, ENO2, EPB41L3, EPHA3, ERFE, ERGIC2, ERLIN1, ERO1A, ETS2, EXD2, EXOC5, EZR, FAM133A, FAR2P1, FBLN5, FBXL17, FEZ2,
FGFR1, FITM2, FLRT2, FLRT3, FNTB, FUT8, FZD1, FZD3, GABRE, GAGE2A, GALNT18, GMFB, GNB4, GNPNAT1, GOLIM4, GPC1, GPI, GRIK2, HDLBP, HIF1A, HIP1R, HMGN3, HNRNPA1P54, HSPB8, IMPDH1,
ING5, ISL1, ITPRIPL1, JPH1, KCNQ5, KHDRBS3, KIF21A, KRT18P11, KTN1, L1CAM, L3HYPDH, LAMA1, LARGE1, LCP1, LMAN1, LOX, LRP1B, LRRC7, LRRFIP1, LRRK1, LUM, LYPD8, MAGEA1, MAGEA11, MAGEA3,
MAGEA6, MAGEC2, MAN1A1, MAPK1IP1L, MBOAT7, ME1, MGAT2, MLLT3, MPDZ, MPP1, MTHFD1, MYADM, MYO1D, NAA30, NDST4, NEFL, NEURL1B, NFASC, NFIB, NLGN1, OSBPL10, PBX1, PCDH11X, PCNT, PCNX4,
PDK3, PEMT, PERP, PFKL, PHACTR2, PHLPP1, PIGN, PIMREG, PKIG, PLAGL1, PLD6, PLEKHA7, PLEKHG4, PLP2, PLPP3, PLSCR1, PLSCR4, PM20D2, PMP22, PON2, PPFIBP2, PPL, PPM1A, PRKCZ, PRKD1,
PRKG1, PRR5L, PSG5, PTGER3, PTGR3, PTPN13, PTPRM, RAB4A, RADX, RAI2, RIN2, RNF144A, RORB, RPL39L, RSPO4, SACK1G, SALL1, SAMD4A, SAMD5, SAPCD2, SATB1, SAV1, SBSPON, SCCPDH, SEPTIN2,
SGCZ, SGK3, SGMS1, SGPP1, SLC16A7, SLC38A6, SLC39A8, SLC6A15, SMIM10, SNRPN, SNTB1, SSTR1, SSX6P, ST3GAL1, STAC, STK26, STXBP6, STYX, SUSD5, TDRD7, TMEM216, TMEM47, TMEM64, TMX1, TMX4,
TNNT1, TOB2, TP53I11, TPBG, TPD52, TPTE, TRHDE, TRIM59, TSHZ1, TTC28, TULP3, TXNDC16, UGT2A3, UGT2B26P, UGT2B27P, UGT2B7, ZBTB1, ZBTB25, ZFYVE28, ZNF100, ZNF236, ZNF30, ZNF385D, ZNF516, ZNF521
